Organism: Homo sapiens
Source: Enrichr library LINCS L1000 Chem Pert
Set type: genes differentially expressed after treatment with a drug or compound
Resource: https://clue.io/

Up-regulated or higher (17):
ATP2B1 BRD3OS CDC14A CEP76 CRY2 CXCR4 DPT DTL DTNB ITSN1 LSM14A MARS1 MLEC MLN MT1G NCAPD2 SMYD3

Down-regulated or lower (3):
OXCT1, ABHD2, CDK19

Gene set: CPC012 PC3 24H-mls-0435531.0001-10.0
